Organism: Homo sapiens
Source: DSigDB
Evidence: expression signature from Connectivity Map microarrays

Down in MCF7 cells (3):
MUC1, EIF5A, ENO1

Down in PC3 cells (8):
- AP1S1 (adaptor related protein complex 1 subunit sigma 1)
- COG5 (component of oligomeric golgi complex 5)
- EIF5A (eukaryotic translation initiation factor 5A)
- EYA4 (EYA transcriptional coactivator and phosphatase 4)
- IFT22 (intraflagellar transport 22)
- PLEC (plectin)
- PPIL2 (peptidylprolyl isomerase like 2)
- STIP1 (stress induced phosphoprotein 1)

Up in PC3 cells (1):
- SEC23A (SEC23 homolog A, COPII component)

Compound: NS-398
